Gene list: MAP3K14 knockdown 96h A375
Species: Homo sapiens
Database: Enrichr library L1000 Kinase and GPCR Perturbations
Set type: genes differentially expressed after knockdown, knockout, mutation or overexpression of the named gene
Resource: https://clue.io/

Up-regulated or higher (300):
AAK1 AAMP AANAT ABTB2 ACKR5 ACR ACSL6 ACVR1B ADAMTS12 ADAMTS6 ADGRV1 AGO4 AIPL1 ALAS1 AMBRA1 ANKLE2 AP4M1 APBA3 APC2 ARFGEF2 ARHGAP1 ARHGEF11 ARHGEF38 ARNT ASB4
ATF7IP AVPR1B BACH1 BAZ2B BCAS4 BIN3-IT1 BMP15 BMP8A BTN2A3P CA10 CA5B CABP5 CACNA1G CACNG2 CCT8L2 CD37 CDC14A CDK13 CDK5R1 CENPC CEP41 CHD5 CHRNA6 CHST5 CILK1
CLDN17 CLTCL1 CNR2 CRHR1 CRHR2 CRYGB CTAGE11P CTLA4 CUL7 CUX1 CYRIB CYSLTR2 CYTH2 DBT DDR1 DGKQ DKFZP434C153 DLX4 DNAH2 DNAJC4 DSCR4 DST DYM EPHA5 EPM2A
ERCC4 EXOC7 FAAP24 FAM106A FAM76A FASTKD4 FAT1 FBXW10B FETUB FGF5 FLJ11292 FLJ13224 FLJ21369 FOXI1 FRMD8 FUT9 GARNL3 GCKR GDF11 GH1 GH2 GNRHR GON4L GPLD1 GPR12
GPR132 GPR173 GPR50 GPR75 GRIA1 GRIA4 GRM2 GTF3C5 H3C12 H3C6 HECW1 HFE HHLA1 HIVEP3 IFNA21 IGFBP3 IKBKE IKZF3 IL10 IL1A IL1B IL23A IL25 INPP5K INSL6
IRGQ JAK3 KATNIP KCNB2 KCND1 KCNJ14 KIAA0753 KIAA1549L KIR2DL5A KISS1 KLHL18 KLHL35 KLK13 KLK14 KRT34 KRT38 LDHB LINC00652 LMX1B LOC100131532 LOC100134713 LOC100287387 LOC389906 LOC647070 LOXL3
LRRC3 LRRC37BP1 MAS1 MBTD1 MC1R MCF2L-AS1 MCM3AP MFSD11 MLLT1 MMP26 MOGAT2 MORC2 MOS MPIG6B MSH4 MSX2 MYH15 MYT1 NCOR1 NF1 NFKB1 NFKB2 NFKBIA NLGN3 NOP14-AS1
NPBWR2 NPFF NPY6RP NR2E3 NR6A1 NRDE2 NRL NTN1 NTNG1 OCM2 OLIG2 OPLAH OR12D3 OR1D2 OSR2 P2RY4 PAPOLG PCDHGA9 PDE1C PDE4C PEX16 PHF20L1 PILRA PKNOX1 PLCB3
PML PODNL1 POLD4 PPBPP2 PRND PSG3 PTPRJ PVT1 RAB30 RABEP2 RALGPS2 RBM26 RBM48 RELB RFPL3 RLBP1 RNF40 RNFT1 RPS2P45 RRN3 S100A6 S1PR5 SEC24B SEC24D SH3BP2
SH3TC2 SLC12A4 SLC22A13 SLC25A30 SLC2A4 SLC35F6 SLC35H1 SLC7A4 SLC8A1 SMAD5-AS1 SMG6 SNAPC4 SNTG2 SPATA2 SRCAP SSX7 STAT2 STRN STX4 STX6 STXBP5L SUPT7L TAAR3P TAF2 TAF4B
TAOK1 TBC1D30 TBR1 TCF20 TECTA TEX14 TEX28 TEX41 THAP9 THPO TMUB2 TNFRSF4 TNFRSF9 TRAFD1 TRPM1 TRPM6 TTC22 UBA6 UBQLN4 UBR2 UBR4 UNKL URB1 USH2A USP22
USP33 USP34 USP53 VEZT VIM VN1R1 VPS53 WNT3 XCR1 YWHAQ ZBTB43 ZC3H7B ZFTRAF1 ZNF205-AS1 ZNF235 ZNF280A ZNF3 ZNF335 ZNF343 ZNF391 ZNF44 ZNF518A ZNF609 ZNF821 ZXDC

Down-regulated or lower (300):
ABCB6 ACLY ACTL7B ADAM18 ADAMTS8 ADRA1A AGBL2 AKAP4 ALPL AMELX AMELY AMOT ANKRD26 ANXA7 AP3B1 ARL3 ARMC8 ART4 ASIC3 ASPH ATF7 ATP2B3 ATP5PO AURKB AVP
BCL2L10 BPNT1 BRD7P3 BRF1 BTC BTG4 C13ORF41 CABP2 CACNA1I CALU CAMKK2 CAPN11 CASP2 CAT CCNA2 CDC23 CDH20 CDKN2A-AS1 CDT1 CDY1 CEMP1 CES1P1 CFL1 CHRD CLCN1
CLTA CNGB3 COL19A1 COMMD9 CPLX2 CRACDL CRBN CRISP1 CRYBB2 CRYGD CT62 CTAGE9 CTDSPL CWF19L1 CXCR3 CXCR6 CYP2A7P1 DCAF15 DDO DDX46 DGKE DNAAF8 DNAH6 DNAJC8 DRD4
DSCC1 DTNB DUX4L8 EDDM3A EEF1AKMT2 EEF1G ENTPD2 ERCC8 ERG28 ETV3 EXOSC10 F10 FAM110D FAM114A2 FAM182B FANCA FGF22 FHL5 FLT3LG FOXP3 FRMD4B GAD2 GALNT1 GDNF GEMIN7
GIPR GJA8 GLOD4 GLRX3 GNL3LP1 GNPAT GNPDA1 GPR25 GPR32 GRIK5 GSTT4 GTPBP10 GTPBP8 GUCA1B H4C2 HABP4 HCN2 HDAC6 HEMK2 HEXA-AS1 HGC6.3 HMMR HOXA4 HOXB3 HOXB8
HRH4 HTR6 HTR7 HUNK IARS2 ICMT ID2B IFNA5 IFNA6 IFT22 IK INSRR IPO9 IRGC IRS4 ITPK1 KALRN KRT35 KRT37 LAMA1 LBR LHX5 LIMD1 LINC02249 LOC100287483
LOC100294145 LOC80054 LY6G6E MAGEB3 MBL1P METTL5 MGAT5 MIF MLL4 MORC1 MROH9 MRPL11 MRPL20 MRPS14 MTSS2 MYCBP MYCT1 NACA2 NCAPH2 NDUFA2 NDUFAF5 NENF NIN NKX6-1 NOVA2
NR2F6 NSL1 NSMCE4A NUP88 OCLM ONECUT2 OPN1SW OPRL1 OPRM1 OR1F2P OR2H2 OR7C1 OR7E24 OTUD7B OXT PARP1 PCDH1 PCDHA2 PCYT1B PEX14 PFDN1 PHF24 PIK3C2G PLAAT2 PLK1
PLSCR3 POT1 PPARD PPP4R2 PPY2P PRAMEF11 PRDM16 PRDM9 PRKN PRORP PSIP1 PSMC2 PSMD1 PSPN QPCTL RAD17 RASSF7 RASSF9 RBBP9 RHEB RIN1 RNF2 RNLS ROBO4 RPL13A
RPL15 RPL21 RPL23A RPL27 RPL30 RPL32 RPL41 RPL7A RPLP1 RPP30 RPS10 RPS12 RPS13 RPS15A RPS18 RPS24 RPS27 RPS29 RPS3A RRP8 RSU1 RUVBL1 S1PR2 SDHB SEMA3D
SETD3 SFI1 SFRP5 SHLD2 SLC16A8 SLC18A3 SLC25A14 SLC28A1 SLC35B1 SLC37A4 SLC38A1 SLC9A3 SMIM2 SNX6 SOX2 SP3P SPAG8 SPEF1 ST8SIA3 STMN3 SUZ12 SYDE1 SYT5 TAFAZZIN TAS2R7
TBX1 TBX6 TCEA2 TIAL1 TMED10 TMEM109 TMEM238L TP53TG5 TPGS2 TPSD1 TRBV10-2 TRIM17 TUB UBE2D2 UCP3 USP49 VPS13A VSX1 WAPL YIF1B ZBP1 ZNF197 ZNF208 ZNF324B ZNF484
